Organism: Homo sapiens
Source: Enrichr library RummaGEO DrugPerturbations 2025
Set type: genes differentially expressed after treatment with a drug or compound
Resource: https://rummageo.com/

Up-regulated or higher (1099):
A2ML1, A4GALT, AARD, ABCA13, ABCA8, ABCB11, ABT1, ACKR2, ACOXL, ACP5, ACTR3C, ADIRF, AGBL5, AIF1L, AIM2, AK1, AK2, ALDH1L1, ALDOC, AMPH, ANAPC11, ANKRD37, ANKRD45, ANKRD49, ANKRD54,
AP2S1, APOBEC3A_B, APOBEC3G, APOL3, APRT, ARHGAP1, ARHGEF19, ARHGEF35, ARL10, ARL14, ARL14EPL, ARLN, ARPC5L, ARPP19, ARRDC4, ASB16, ASB6, ASF1B, ATAD3B, ATF3, ATG12, ATOX1, ATP1B4, ATP5F1E, ATP5IF1,
ATP5ME, ATP5MF, ATP5MG, ATP5MJ, ATP5MK, ATP6V0B, ATP6V0C, ATP6V1F, ATP6V1G1, B2M, BANF1, BBLN, BCL2L11, BIK, BIRC5, BOLA2-SMG1P6, BOLA2B, BORCS8, BRK1, BSPRY, BST2, BTBD19, BTF3L4, BUB3, C11orf68,
C12orf57, C15orf40, C16orf89, C19orf33, C19orf53, C1orf122, C1orf50, C1orf52, C21orf91, C22orf39, C2orf80, C2orf92, C8orf33, C8orf76, CACFD1, CALM2, CALN1, CAMK2A, CAMLG, CARD16, CARD18, CARD19, CASP3, CASP4, CATSPERG,
CAV2, CAVIN3, CCDC144A, CCDC158, CCDC18, CCDC200, CCDC24, CCDC27, CCDC69, CCDC88B, CCL24, CCL26, CCL28, CCNB1IP1, CCNE2, CD163L1, CD33, CD83, CDA, CDC26, CDC50B, CDCA5, CDH15, CDHR4, CDK10,
CDK9, CDKN2A, CDKN2B, CDPF1, CENATAC, CENPK, CENPQ, CENPU, CENPX, CERCAM, CFAP20DC, CFAP299, CFAP68, CGAS, CGB1, CHCHD2, CHCHD7, CHI3L1, CHST2, CHURC1-FNTB, CIAO2B, CITED2, CKB, CKLF, CKS1B,
CKS2, CLDN4, CLDN7, CLEC7A, CLIC1, CLUL1, CMC2, CNKSR1, CNRIP1, COA4, COA5, COMMD5, COMMD6, COMT, COPE, COPS2, COPS7B, COPS9, CORO1A, COTL1, COX14, COX16, COX17, COX20, COX6A1,
COX6B1, COX6B2, COX6C, COX7A2, COX7A2L, COX7C, COX8A, COXFA4, COXFA4L3, CPT1C, CRABP2, CRIP2, CSAG1, CSAG2, CSAG3, CSF2RA, CSKMT, CSRNP2, CST3, CSTB, CTC1, CTHRC1, CUTA, CWC15, CXCL8,
CYB561, CYB561D1, CYB5D2, CYB5R5, CYP2B6, CYP2C9, CYP2E1, DAPK2, DAPP1, DBI, DCAF4L1, DCN, DCTD, DCTPP1, DCX, DCXR, DEAF1, DEDD2, DENND2D, DGCR6L, DHRS2, DLX3, DMKN, DNAAF6, DNAH17,
DNAH9, DNAJA4, DNAJC14, DNAJC15, DNAJC19, DNLZ, DPH3, DPM2, DPM3, DRAP1, DRC9, DSG3, DUOX1, DUSP10, DUSP2, DUT, DYNLL1, DYNLRB1, DYNLT1, DYNLT3, EDF1, EDIL3, EEF1E1, EFHD2, EFNA1,
EFNB2, EIF1, EIF4E1B, ELMOD1, ELOB, ELOC, ELP6, EMC4, EML6, EMP1, ENTR1, ENY2, EPCAM, EPG5, EPGN, EPN3, ERG28, ERVK3-1, ESRP1, ETFRF1, EXOSC4, EYA1, EYS, F12, F3,
FAM110A, FAM133A, FAM174C, FAM221A, FAM3C, FAM43A, FAM53C, FAM89B, FAU, FAXDC2, FBP1, FBXL13, FBXL6, FBXW5, FCGR2A, FCRLB, FGF22, FGFR1OP2, FKBP1A, FLT3LG, FMO3, FMR1NB, FOSB, FOSL1, FOXN3,
FPR1, FRMPD1, FSIP2, FUT8, FUT9, FXYD3, FXYD5, GABRD, GADD45A, GAGE1, GAGE12F, GAGE12J, GAGE13, GASK1A, GBP4, GBX2, GEMIN6, GFUS, GHR, GJB3, GLO1, GLP2R, GLUL, GMFG, GNAI2,
GNE, GNG5, GOLGA7, GOLGB1, GPHRA, GPR119, GPR3, GPR82, GPR85, GPX1, GPX4, GREP1, GRHL2, GSTP1, GTF2A2, GTF2IRD2B, GTF3A, GTSF1, GUK1, GUSB, H1-2, H2AC19, H2AC25, H2AJ, H2AX,
H2AZ1, H2BC11, H2BC15, H2BC26, H3-3B, H4C15, HACD4, HAP1, HBEGF, HDAC9, HECA, HES2, HIGD1A, HINFP, HINT1, HINT3, HLA-A, HLA-B, HMGA1, HMGB2, HMGN1, HMGN2, HMGN3, HNMT, HOPX,
HPCA, HRNR, HS3ST1, HSBP1, HSCB, HSPA4, HSPB1, HSPE1, HYDIN, HYI, HYPK, ICAM2, IDO2, IDS, IFI16, IFI27, IFI27L2, IFI30, IFI44, IFITM3, IGSF6, IKZF3, IL11, IL19, IL31RA,
IL40, IL7R, IMMP1L, IMPG2, INPP5D, IQANK1, IQCF1, IQCN, IRF1, IRF6, IRF7, IRF9, IRX3, ISCA1, ISG15, ISG20L2, ITM2C, ITPRIPL1, JAK3, JOSD2, JPT1, KATNBL1, KCNMB4, KIAA1143, KIAA1191,
KIAA1210, KLHL35, KLK10, KLK6, KRT19, KRTCAP3, LAD1, LAMC2, LAMP3, LAMTOR5, LAX1, LETMD1, LGALS1, LGALS3, LHX1, LHX6, LIMK2, LIMS4, LIN28A, LIPC, LLGL1, LMNTD1, LRATD1, LRG1, LRP11,
LRRC3, LRRC36, LRRC43, LRRC51, LRRC75A, LRRN4CL, LRTM3, LSM10, LSM2, LSM3, LSM6, LSM7, LSMEM2, LSP1, LTAP1, LY6E, LY6G5B, LY6K, LYPD3, LYPD5, LYSET, LYZ, MAB21L3, MAB21L4, MAD2L1,
MAEL, MAGEA12, MAGEA2, MAGEA2B, MAGEA3, MAGEA8, MAGOHB, MAL2, MAP1LC3B, MAPK13, MAPRE2, MARCKSL1, MATK, MBNL3, MDFI, MDK, MECOM, MED28, MED31, MGP, MICOS10, MICOS13, MLF1, MMP13, MNMIP1,
MOGAT2, MPV17L, MRPL11, MRPL13, MRPL33, MRPL41, MRPL50, MRPL52, MRPL58, MRPS18C, MRPS21, MRPS24, MRTO4, MS4A10, MT1E, MT1F, MT1X, MT2A, MTAP, MTCH1, MTFR1L, MTX3, MXD1, MXRA7, MYCBP,
MYL12A, MYL12B, MYL6, MYL6B, MYL9, MYLIP, MZT2A, MZT2B, NAA38, NAPRT, NCAPG, NDUFA1, NDUFA13, NDUFA2, NDUFA3, NDUFA6, NDUFA7, NDUFAF8, NDUFB1, NDUFB11, NDUFB2, NDUFB3, NDUFB4, NDUFB7, NDUFB9,
NDUFC1, NDUFS6, NDUFV2, NEDD8, NES, NFATC4, NFKBIZ, NHERF2, NICOL1, NIPAL1, NKAPD1, NKIRAS2, NKX1-2, NKX2-1, NLGN4Y, NME2, NMNAT3, NMU, NMUR1, NOP10, NOTCH2NLR, NPC2, NR2C2, NRIP3, NSMF,
NSRP1, NT5DC4, NUGGC, NXF2, NXF2B, NXT1, OAZ1, OAZ3, OCIAD2, OGFRL1, OLFML2A, OR10H1, OR11G2, OR2AT4, OR2I1, OR51B5, OR51M1, OR7G2, ORMDL1, OSER1, OST4, OSTC, OTUB1, OTUD7B, OVOL1,
OXLD1, PABIR3, PAEP, PAGE5, PANO1, PARK7, PARP10, PARP8, PCDH1, PCGF3, PCSK1N, PDCD5, PDE1B, PDLIM4, PDLIM7, PDRG1, PEA15, PEX26, PFDN4, PGF, PHF5A, PHLDA2, PHPT1, PIF1, PIGA,
PIGF, PIGP, PIK3CA, PIK3IP1, PJVK, PKIA, PLA2G4E, PLEKHD1, PLEKHH3, PLGLB2, PLIN5, PMAIP1, PMF1-BGLAP, PNPLA4, POLD2, POLE3, POLE4, POLR1D, POLR1H, POLR2F, POLR2H, POLR2I, POLR2J, POLR2J3, POLR2K,
POP7, PPARA, PPDPF, PPIL3, PPP1R14B, PPP1R2, PPP1R9B, PRDM15, PRDM8, PRDX2, PRDX5, PREX2, PRMT6, PROM2, PRPF38A, PRR20G, PRR27, PRR29, PRR3, PRRG4, PSMA6, PSMB3, PSMB4, PSMB8, PSMG4,
PTGIS, PTK6, PTPMT1, PTTG1, QTMAN, RAB19, RAB25, RAB27A, RAB33B, RAB42, RAB5IF, RABL2A, RABL2B, RAC2, RADX, RAMAC, RASGRP3, RBIS, RBM18, RBM8A, RBX1, RELN, RELT, RHEB, RHOC,
RHOD, RHOF, RILPL1, RIMS2, RINL, RIPPLY3, RLIG1, RNASE1, RNASEH2C, RND3, RNF114, RNF125, RNF181, RNF212, RNF223, RNF31, RNF7, ROMO1, RPA3, RPH3A, RPL12, RPL17-C18orf32, RPL18, RPL21, RPL22,
RPL23, RPL23A, RPL26, RPL27, RPL29, RPL30, RPL31, RPL32, RPL34, RPL35, RPL35A, RPL36, RPL36A, RPL37, RPL37A, RPL38, RPL39, RPL39L, RPL41, RPL7, RPL7A, RPL9, RPLP0, RPLP1, RPLP2,
RPP21, RPS10, RPS10-NUDT3, RPS11, RPS12, RPS13, RPS14, RPS15, RPS15A, RPS16, RPS17, RPS18, RPS19, RPS2, RPS20, RPS21, RPS25, RPS26, RPS27, RPS27A, RPS28, RPS29, RPS3A, RPS5, RPS6KA5,
RPS7, RPS9, RPSA, RPSA2, RSAD2, RSRP1, RWDD2B, RWDD4, S100A10, S100A11, S100A13, S100A2, S100A6, S100A9, S100P, S100PBP, SACK1A, SAMD9, SAP18, SBF1, SBF2, SCAND1, SCAND3, SCARF1, SCD5,
SCIMP, SCNN1A, SCOC, SDC4, SDF2, SDR16C5, SEC61B, SEC61G, SELENOF, SELENOH, SELENOK, SELENOW, SEMA4C, SEMA6B, SENP7, SERF1B, SERF2, SERPINB5, SERTAD1, SF3B6, SFT2D3, SH3BGRL3, SH3BP2, SHE, SHISA5,
SIAE, SIGLEC6, SIRT2, SIVA1, SIX4, SKA2, SLAMF7, SLC10A3, SLC11A1, SLC12A8, SLC13A5, SLC16A14, SLC16A3, SLC25A29, SLC25A39, SLC25A41, SLC36A3, SLC37A2, SLC38A1, SLC39A4, SLC50A1, SLC51A, SLC6A14, SLC6A8, SLC7A8,
SLFN12, SLFN14, SLFN5, SLIRP, SMARCA4, SMC1B, SMDT1, SMIM10, SMIM19, SMIM22, SMIM24, SMUG1, SNAI1, SNAI2, SNCG, SNRNP25, SNRNP27, SNRPD2, SNRPG, SNRPN, SNU13, SNX16, SOX2, SPANXA1, SPANXA2,
SPANXB1, SPCS1, SPCS3, SPDYE10, SPG21, SPHK1, SPINK5, SPINT1, SPTSSA, SREK1IP1, SRMS, SRP14, SS18L2, SSNA1, SSR2, SSR4, SSU72, ST14, STAC, STARD10, STING1, STMN1, SUB1, SULT1C4, SULT2A1,
SUMO2, SYCE1, SYCE1L, SYCP2, SYNE3, SYNE4, SYNPO2L, SYTL1, SYVN1, SZT2, TACSTD2, TAF12, TAF1D, TAF2, TAGLN2, TATDN1, TBXA2R, TCEA3, TCEAL6, TENT5C, TEX15, TEX30, TIGD7, TIMM8A, TIMM8B,
TIMP1, TIMP2, TINAGL1, TIPE3, TLR4, TLR7, TMA7, TMC1, TMC4, TMC6, TMEM106C, TMEM126B, TMEM134, TMEM141, TMEM154, TMEM156, TMEM167A, TMEM192, TMEM216, TMEM222, TMEM231, TMEM25, TMEM258, TMEM265, TMEM266,
TMEM42, TMEM54, TMPRSS11E, TMPRSS13, TMPRSS4, TMSB10, TMSB4X, TMTC3, TNFAIP8L2-SCNM1, TNFRSF12A, TNFRSF1B, TNFRSF9, TOMM22, TOMM34, TOMM5, TOMM7, TONSL, TOR2A, TOX4, TPD52L2, TPI1, TRAF1, TRAPPC2L, TRIAP1, TRIM61,
TRIQK, TRMT112, TSGA10, TSGA13, TSLIG2, TSPAN1, TSPAN10, TSPO, TSTD1, TTC23L, TTC36, TTYH1, TUSC2, TXNDC17, TXNIP, TXNL4B, U2AF1, UBA52, UBALD2, UBB, UBE2C, UBE2L6, UBE2S, UBL5, UBXN11,
UFM1, ULBP2, ULK2, UNC79, UPP1, UQCC2, UQCC4, UQCC5, UQCR10, UQCR11, UQCRB, UQCRH, UQCRQ, VAMP8, VCX, VEGFB, VPS28, VPS37B, VPS72, WDR24, WDR45, WDR54, WDR83OS, WDR90, WFDC2,
WNK3, WNK4, WNT10A, WNT2B, WNT9A, XAF1, XAGE1A, XPNPEP3, YIF1A, YIF1B, YIPF4, ZBED11, ZBTB6, ZCCHC4, ZDHHC4, ZIK1, ZIM3, ZNF10, ZNF136, ZNF19, ZNF197, ZNF200, ZNF235, ZNF253, ZNF280C,
ZNF284, ZNF3, ZNF347, ZNF394, ZNF418, ZNF442, ZNF486, ZNF525, ZNF528, ZNF534, ZNF544, ZNF547, ZNF550, ZNF554, ZNF556, ZNF567, ZNF583, ZNF585B, ZNF586, ZNF593, ZNF593OS, ZNF595, ZNF600, ZNF610, ZNF614,
ZNF630, ZNF641, ZNF649, ZNF675, ZNF677, ZNF684, ZNF69, ZNF701, ZNF718, ZNF726, ZNF738, ZNF761, ZNF785, ZNF793, ZNF814, ZNF836, ZNF841, ZNF843, ZNF844, ZNF875, ZNF92, ZNF93, ZNRD2, ZSCAN18

Down-regulated or lower (1833):
MRPS27, MYO9B, TYW1, ZNF260, PARD6B, TKT, SFRP4, HOMER2, TRMT1L, SLC39A14, ELOVL6, VPS4B, APLP2, TNFRSF25, GLIS3, EML4, HEPH, GGACT, RNF24, BMS1, DUSP16, KIAA0586, VCP, HSPA9, USP32,
RNF111, RALGAPB, CPNE3, DIAPH3, PTPRJ, PLS3, PLCH1, PUM1, NPY5R, EYA4, P4HA2, TCHP, NUP107, BRWD3, CEACAM6, IGSF3, GPD2, USP7, SLC26A2, HIC1, FAM193A, GLI1, SCARA5, PTPN11, EP300,
TGOLN2, ATP6V1C2, PLEKHA6, RAET1G, KLF6, GTSE1, TOP1, DGKD, NPM1, CXXC1, TM4SF20, ICA1, FLVCR1, ZNF219, SSRP1, ANXA4, DSG2, NCAPH, AGFG1, EPRS1, COG5, KPNB1, PKP4, SLC4A4, NOL10,
SEL1L, PPFIBP1, GRAMD1B, LRRC69, SMIM44, TUBB, NCOA3, JAK1, NOMO3, LENG9, HEXA, APBB2, SRSF6, PPRC1, MCM3AP, PARG, HTATSF1, GBP2, MSRB3, CHGB, SEC16B, EIF3L, PRPF6, EDN3, DDX52,
RNGTT, MSH2, CCPG1, GHITM, NRP2, C1orf115, HOXB8, SYT6, GALNT15, TM9SF4, NOMO1, DENND5B, DKC1, MVK, MBD4, ATP1A4, SMG6, VSIR, PIAS1, DDX56, SMARCA5, LRP5, PRKDC, TOP2A, TUBGCP5,
DNM1, PXMP2, DTD1, SETD6, TFCP2L1, BCAS1, ZNF786, PRXL2A, ACTN4, SRC, AP3D1, DDIT4, MYCBP2, ASCC3, SRRM1, PSIP1, SMARCA1, PDE10A, CRNKL1, MDH1, RBM3, USP48, ERGIC1, WWC2, NEFL,
ADAM9, SCCPDH, GLG1, MYRF, DOCK1, CIMIP2A, UBQLN2, MTCL1, MYBBP1A, YIPF2, FNBP4, SEMA4D, SHOX, LRRC59, ITFG1, TRIM9, LATS1, STAT1, ATXN7L1, KIF20A, TMPRSS4, CPNE8, IFT122, TNS3, SUPT16H,
SF3B1, ADD2, IDH2, CA2, TMOD3, FBXO11, RAB10, TMLHE, SEC23IP, CA12, DDIT3, HIBCH, HLA-DQA1, SLC25A12, GRK5, BMERB1, IRS2, DDX42, ERBB3, QKI, GTF2H2C, ASNS, RPAIN, SMOC1, NEUROD1,
TM9SF2, DCTN1, NAP1L4, INTS2, USP40, CLMN, MANBA, HNRNPH1, ANKRD11, CALCOCO2, HTATIP2, EGFR, UBTF, NPEPPS, TNRC6A, PIGO, KPNA1, ZHX2, APH1B, SLC25A37, PDHA1, IBTK, ADAM10, BABAM2, CD47,
CXCL5, CCT3, ALDH2, MEGF8, POLR3B, NT5DC1, STIM1, DIO2, WNK1, KIF16B, RRM1, ZMIZ1, NEDD4, KCTD1, VCL, HDLBP, TSLIG3A, SOBP, AKR1C3, NOL4, DIXDC1, WDR1, PLAA, GEMIN5, CHURC1-FNTB,
ABCA3, MTARC2, NOL9, LGR4, WTAP, ROCK1, ATP9A, SUPT3H, CDC42SE1, PCDHGA10, IL1R2, AMIGO2, NDUFA9, HNRNPK, CALU, COG2, SERBP1, ZNF438, EXOSC10, EDN1, ARSL, ANXA13, WDR70, ROCK2, SPX,
ACADSB, HOXB7, AIFM1, SLITRK4, DPH6, SHCBP1, ANXA2, AAGAB, GGNBP2, SLC17A3, POLR3A, COCH, CDC27, UXS1, CELSR1, SMAD6, NFIX, CES3, VAV3, EIF4B, ZNF462, GOLM2, EXT2, RCN1, CARMIL1,
CWC25, GMPS, CCT6A, BLMH, SH3BP5, EIF4G1, TAOK3, PIAS4, CAMK2G, PHYH, EHD2, NUCB2, STT3A, KIAA0319, NOLC1, GBE1, DHX9, ANKFY1, ANXA6, MKI67, GPHN, GABRA5, RBP4, CANX, OR51E1,
PMPCB, COPB1, CPSF3, HGSNAT, OAF, NUB1, EIF3A, TMBIM4, COX15, VPS35, SRXN1, TMEM131, PIK3CB, IGFBP3, PHF20, RPN2, NTS, NLRP2, MYOF, EARS2, FLNA, DNM1L, MICU1, SLC35B4, KLF13,
PDS5A, RAPGEF1, SOX12, NAA25, GSE1, TMEM200B, ATP6V1A, ALDH3A1, FAF1, DYNC1I2, RNF149, PTPRF, ATG2B, CDC6, FGB, ATP1B3, BPTF, TYSND1, TPM1, ACOX3, CDK12, PARPBP, SCFD2, CLINT1, TIMELESS,
MATR3, PDCD6IP, LRP6, PREPL, TP53BP1, PLPP3, CCT5, FBXO7, LONRF1, STRN3, C2orf15, WBP11, MOCS1, TNKS, THSD7A, DNMT1, UHRF1, DHX37, EXOC6B, TXNRD1, PIGX, ABCB7, REC8, LDLRAD3, EPAS1,
B3GAT2, EPS8L2, SLC30A1, PDE4D, HP1BP3, TCN2, TAF15, NRCAM, PARP1, INCENP, SAMD12, TNKS2, SLC7A7, HS1BP3, HPGD, DCBLD2, NCOR2, ZC3H18, CD46, PALD1, LTA4H, PRP4K, MUC13, AQR, HNRNPH3,
STT3B, DNAJC1, WASF2, RIN2, BRSK2, TTC27, B4GALNT1, BAX, MTR, TRIM5, SHH, HACD3, CTNNA1, PWP1, HPS5, SMARCA2, STK39, BAIAP2L2, RGPD8, KIAA1549, FADS2, QTGAL, LIN7A, NDUFS2, NAP1L2,
IFT54, ATG7, NAP1L1, ITGB1, WIPF3, IPO9, KHDRBS1, AHCYL1, RBM19, PMEPA1, NCOA1, LIAT1, NCOA2, ERBIN, PCSK9, HNRNPA2B1, SCAF8, TSR1, CEP55, QPRT, ASAP2, OS9, PIKFYVE, KBTBD11, GOLT1A,
CTIF, STC1, IGF2BP3, TSPYL1, RAD50, GTF2E1, ZNF281, PIK3C2A, HADHB, FGA, PEBP1, C3, TMEM184A, TM4SF4, WWP2, STAG2, TFIP11, HNRNPUL1, NIPA1, CYP51A1, MSH3, FAM234B, TMPO, PRC1, GKAP1,
PLOD2, KIF11, DHFR2, MPG, TFCP2, IFT74, CNOT2, CLASP1, AGPAT3, MELK, RUFY1, MISP, LARP4, YME1L1, TCOF1, MGLL, HERC1, ZMYND11, CNTNAP3B, LILRA5, STIP1, RAVER2, MRNIP, TRIM6-TRIM34, SQLE,
ELAC2, TNXB, SF3A3, CHCHD3, HDGFL3, CKAP4, ACBD3, MARVELD2, RSU1, BEX3, SLC46A3, EMILIN3, GTF3C1, ANXA1, RPS6KA3, COL4A1, CTNNBL1, TNPO1, NOSTRIN, CSTF3, CMBL, FNBP1L, HOXA10, CALCOCO1, OAS1,
PPM1L, ZEB1, PTPRG, LRIG1, ATXN10, SLC23A1, FRMD3, DDX5, GLYAT, FGG, AP3B1, NCAPD3, KIF13A, ACAA2, SPECC1, SLC1A4, TMEM161A, SUCLG2, VLDLR, EXOC4, ANKRD18B, GARS1, SLC30A10, DNASE1, NR2F2,
GOLGA2, CELF1, CYP4F3, FARSB, COLGALT1, PLEKHA3, NASP, PDGFRL, ENAH, ARID1A, ZFR, CNNM1, CAPRIN1, RHOT1, PBRM1, CLU, F7, MLYCD, BMPR1B, SREBF1, KSR1, EPB41L2, CHD3, CPLX2, AGXT,
ST13, MBTPS2, VDAC2, IREB2, CLSTN1, DMTN, HEYL, RBBP4, TM4SF18, IPO11, XRN2, ANKRD17, CRIM1, C10orf90, LMNB1, HACD2, ZNF618, DAG1, MADD, ITSN1, CBX1, KRT81, HERC2, PLA2G4A, LASP1,
DPYSL2, PHKB, HFE, ERMP1, HOXA13, EZR, SLC38A1, GABRA2, PCDH9, PCDHAC2, NCAPG, STAT3, NCOA4, SYNCRIP, COL4A4, SLC25A13, USO1, TMEM87B, SCARB1, EIF3B, LIMCH1, EP400, CARS1, PM20D1, WWC3,
VCAN, F5, AGPAT5, IRF2BP2, MICU3, MUSK, TBCK, SLTM, XPC, FUBP1, THBD, SVIL, MYO3B, KIF21A, BCLAF1, FNDC3B, TMEM37, MINK1, DIS3L, UQCRFS1, UVRAG, NSD1, PDXDC1, PHF2, ACVR2B,
KDM5C, MAFF, ARHGEF28, OLFML3, NQO1, PDCD11, SFRP1, MTOR, RIOX2, PICALM, NEIL1, ABCC4, PDHX, BPHL, SLC44A1, LRPPRC, PIR, CUL3, DDX18, TAX1BP1, CTBP2, SLC4A1AP, GCLM, PLD3, ATIC,
CDH17, ATP2B1, GPATCH1, CWC27, CUL1, SARM1, PFKFB3, CLVS1, SNRNP70, SLC39A10, ZBTB20, MORC4, TTF2, ANAPC7, TBC1D16, CSGALNACT1, RARS1, FAM171A1, PLBD2, WRN, SPAG9, SIPA1L2, UGT1A10, KIFBP, PHKA1,
CTSL, TPCN1, USP11, GOLIM4, ACTR3, ARHGEF11, KDM5A, RALGAPA2, CLDN1, PCDHB16, ECPAS, DNAJC7, APBB1IP, TGFBI, SEL1L3, CAVIN2, DHX36, PHGDH, MCM4, HAUS6, DNAAF9, SLC7A2, GALNT1, BTBD9, GSPT1,
AKR1B15, RTN4IP1, FAM168A, HS2ST1, SLK, SEZ6L2, POLGARF, CTPS2, FOXP1, COPG2, TFPI2, SFTPA2, KCNJ15, NAA35, TRIM56, PARD3B, PPFIA1, PUM2, SRBD1, NNMT, PRKCE, TNS1, ATP1B1, ZNF302, ZMYND8,
TBC1D4, PNISR, FMNL2, MCCC2, UPK1B, DYNC2I1, GREM1, IQGAP2, EPHX2, SF3B2, NR3C1, DOCK4, ALG6, ECD, DDX1, INTS1, SRPK2, GTF3C3, SAFB2, TASOR2, SERINC3, FOXL2, TRIM31, TRNP1, PTCD3,
KRT18, LRP3, SMC1A, NFE2L2, LOXL2, ADCK1, ANKS4B, NT5DC3, HEATR3, TAC3, DDX3X, TSPAN14, NCBP1, FGFR1, NEO1, MSN, MIA3, HNRNPD, USP34, SELENOI, MAP3K20, PSMD1, IFT140, DDX46, NCALD,
LCMT2, PPFIBP2, LBR, CLCN7, NOMO2, EIF2AK2, DOCK5, UBAP2, MPP2, GLB1, LSM14A, ECT2, SLC25A45, MYO1A, RBM47, LMF1, ANKS1A, CLCN5, NHLRC2, HLTF, ABCG2, ZNF711, PHLPP1, C1QBP, KRT8,
RRAGD, TOR4A, CNOT1, APOL2, WDR35, HDAC2, ABCD3, PTGFRN, RNASEL, TCF7L2, SPAG1, MCMBP, IQCE, RDX, ZBTB38, SEPTIN10, ENO1, EPS8L3, ABCF2, POLR1A, TNPO3, ARFGEF2, EIF3CL, ALDH3B1, SFPQ,
MARF1, DIS3L2, MAP7D2, STRN, KPNA4, CHD7, ZNF557, ITIH2, CD44, DDX17, KLHDC7A, PAPSS2, RBM26, ASB4, SCARA3, GPD1, AGAP1, RAPGEF4, THOC2, THRAP3, BICC1, APP, CTR9, KLHL4, DZIP1,
EEFSEC, MYO1E, ACTG1, GNB4, HNRNPUL2, PCDHA12, CKAP5, PSMC2, MMP1, ARID1B, ZZEF1, TP53, SP100, NIT2, OSMR, TOP2B, ALDH1B1, SOX11, IGF2R, FAM81A, MCM6, LRRK2, PDGFD, VWA8, SERPINE1,
BBS4, DAPK1, APPL2, CUL4A, HNRNPA3, TYW1B, AKAP12, AGPS, ARHGAP35, DNAJC10, MCM9, MAP4, FGF23, CNTN1, INTS13, DNAJC5, RNF20, TEAD1, PCK2, AKR1C1, GPRIN3, TENM3, USP14, SYNPO, TCTN3,
SPIDR, ADNP, DDX27, SCYL3, CCAR1, NUCB1, PCNX2, SLC2A13, IGF2BP1, PDE4B, CPVL, HSPA5, GJA1, NINL, LARP1, OGA, AP2B1, PIGK, HSPD1, GTF2F1, CREBBP, SHTN1, SREK1, TBX18, FZD2,
XPR1, EIF4G3, PRKCQ, AIFM2, GNPDA1, MGAT5, STK24, AGFG2, SNX10, GNB1L, KRTAP5-4, ALDH3A2, TRIO, HSDL2, CYFIP2, STRBP, SND1, KHSRP, NFIB, CYFIP1, AKAP13, ITGB5, SPART, TRIM44, KYNU,
NUP133, MAP3K5, XRCC1, AP2A2, AK1, FUZ, GOPC, MAVS, SLC35F3, ARHGAP24, KPNA3, OSBP, MCM3, RRP1B, GALNT2, TANGO6, NAT8, LACTB, ELP4, NADSYN1, AMN, VPS13D, RBM25, CAP1, NCAPD2,
CHD4, SETD3, AP3M1, CCDC191, SYT13, NCOR1, WDR7, ATP2A2, DHX15, SLC7A1, LAMC1, PLXND1, FANCI, LDHA, MIPEP, UBE2R2, NONO, PCNT, GSPT2, HELLS, PRPF38B, VIM, POTEF, SLC19A1, ARHGAP12,
DEGS2, SRRT, GTF2I, AARS1, PCYOX1, NARS1, NEDD4L, COIL, DCDC2, DIP2C, TPX2, USP28, ZC3H14, LAMB1, SCO1, CAPN2, SFXN3, PTER, CDK11A, PDE3A, LPIN3, EML1, SART3, TLN2, HEATR6,
KIF3A, IARS2, SQSTM1, SLC39A5, TYMS, GLI2, MTG1, COL5A2, RIMKLB, SLC3A2, DTL, COPB2, NCKAP1, LDHD, ATOH8, SLC36A2, OSBPL9, DLAT, DDX50, PLCL2, BIN1, KIAA1549L, ALPK2, FN1, LLGL1,
MSH6, SULT1A3, GPC6, PBX1, GSR, GLYR1, GNG11, COX11, H4C15, UBA2, ATRN, HADHA, PACSIN2, HKDC1, HSPA1B, PTPN3, PARD3, INTS7, EXOC6, OXA1L, ADAM17, LARP4B, DENND4C, PTPN6, ASXL2,
HGD, FMNL1, NOP14, MTREX, ARHGAP18, EHBP1, CMIP, P4HA1, PDIA4, GFM1, CSE1L, SCAF11, PFKP, SOAT2, HNRNPA1, ERC1, RO60, CGREF1, SLC4A5, SESN1, PHACTR1, SH2D4A, SEPTIN9, ETFA, KIAA0825,
BTAF1, NFX1, BKGD, IPO8, BUB1, GLS2, PTPN14, NLRP4, CABIN1, RBM28, NME7, RPTOR, CDX2, PON2, NMT1, LRIG3, DHRSX, SLC15A3, CAPN12, PELP1, SCN9A, CNNM2, CCDC85C, RASA3, CDIN1,
HHIPL2, AKAP7, GCLC, ZC3HAV1, STAU1, TUBAL3, ZC3H7A, ADAM23, FBXL18, ITSN2, DIP2B, MORF4L1, ARHGAP42, AFDN, HOXA3, PNPLA2, DDX23, SCIN, UTP18, MTCL2, RBMS1, ARID4B, CLDN2, NOP58, GXYLT1,
IDH3A, CYP1B1, QPCT, ZBTB7A, HEATR1, VTN, RNF216, SH3PXD2A, PM20D2, L1CAM, SF3B3, NEDD9, FDFT1, BCHE, LNX1, CACNA2D1, FXYD2, TARDBP, CENPI, PHLDB2, KCTD15, MED13L, CCDC47, AURKA, ASPH,
ACOT9, KCNN4, HMGCS1, SLC16A4, ARHGEF40, DDRGK1, TRIM16, PPIL2, ZNF417, TM9SF3, CALD1, PLS1, DAW1, PREX1, ACSL3, KIF13B, CLK3, ADCY6, PAPPA, TCEAL9, PJA2, PSAT1, SLC22A3, BCO1, MNAT1,
TPM2, RBM39, NAT10, PGK1, FAM107B, SERPINB1, HYOU1, HNRNPM, TBX3, DYRK4, ADA, MYO15A, FSTL1, RAB3D, SCD, PLTP, CEP89, SLC10A4, SOAT1, GPC1, DLX6, MTCH2, HSPA14, CLCN4, IARS1,
SLCO1B3, CYP24A1, KCTD3, CPSF2, PTPRM, ALG9, APOH, DPP9, RNF128, CPPED1, SDHA, FAT1, HEPACAM, ACLY, SLC25A24, RTN4, EFL1, RAI14, ANKRD52, FAM53B, PRAME, HSD17B4, RBBP7, HNRNPU, AMBRA1,
EIF4A1, LDLRAD2, DTX4, USP47, TDRD7, NUP93, TAF3, NPAS2, GDI2, WWC1, GJB1, CNDP2, MAGT1, C2orf72, SARS1, SRGAP2B, GFPT1, AXL, PAQR7, R3HCC1L, SYTL5, SERINC1, EPHB2, PITRM1, MYO1B,
SUPT5H, ZNF280B, HSPA8, ERP44, RNF213, DBNL, OSBPL10, ANXA7, RNF168, ANP32A, KIAA0408, SUCLG1, TLN1, RASGEF1B, ZMPSTE24, ATAD3C, CSDE1, WARS1, TMT1B, ANTXR1, CMSS1, LONP2, FBXO21, ENOSF1, FTSJ3,
EFNA2, SLC27A2, SHB, EXOC2, A1CF, KDM4C, ANO6, DKK1, XPO1, SLC9A2, ANAPC1, MRPS5, LAS1L, MPRIP, SLC1A5, CRTAP, CSNK2A2, NRDC, ELOVL2, LPAR4, VPS33A, CTCF, PJA1, MAN2A1, ACBD5,
TCAF1, ALDH7A1, CTPS1, PGAP4, TRAM1, CTBS, SON, ADGRG6, XRCC4, FBXO17, USH1C, PRNP, VAV2, ABCC1, SLC7A11, LAMP1, URI1, ANKIB1, SEMA3C, VPS36, CLYBL, SLC45A4, KIF1C, MTHFD1L, CCT4,
LIN28B, SRGN, NAA15, PDLIM5, ITGA6, DPPA4, UNC13B, PRPF8, VSIG10L, SGPP1, PSMD14, DELE1, PHF14, FUCA2, TAF1B, ABCC3, RUNX3, ERN2, MYO18A, BDKRB2, CAVIN1, CCDC91, TJP1, RECQL, TUFM,
EFNA5, ACTR2, POLR2J2, UPF2, XXYLT1, SLCO1B1, LIMD1, SIK3, HEXB, CAMK2D, SIL1, ZNF143, GOT2, STAM, DIAPH2, DHX34, ARHGAP26, TMEM164, ILF3, POF1B, EFTUD2, MTPAP, SF3A1, SMARCC1, SCML2,
CHRNE, IDE, APPL1, DAZAP1, NCEH1, GSTO2, ABCF1, STEAP3, LMAN1, HPS3, ABHD2, SLC38A10, ACAD11, LRRC46, NOTCH3, CFH, MAFK, LEO1, GIGYF2, GANAB, DNAJA1, ZFYVE9, DARS2, KLHL23, MED16,
RAB3GAP2, DROSHA, PTPRA, CPEB4, AFG1L, FAF2, GPR39, PRKCSH, ATP6AP2, YLPM1, PARVA, XPOT, CCDC34, GLYCTK, TRIP12, HNRNPF, TRAPPC9, UBE4B, FBLN1, HJURP, GPRIN2, FKBP4, PON3, RPS6KC1, HUWE1,
FRA10AC1, XYLB, SEC23A, SNX9, USP24, RNASE3, RAB11FIP1, CNKSR2, GPATCH8, CLEC2D, HDAC4, ACTN1, XRCC5, KIF4A, WDR43, NR0B1, MTA2, RLIM, CHD8, IPO7, ARSD, SPAG5, SMAP1, KIF5B, PRKCA,
MARS1, SPAM1, MUC5B, TBC1D5, ZMYM4, SNW1, KCNJ3, LDLR, HSPA12A, ERLIN1, ACCS, MLPH, ALDH1A1, HSP90B1, COL4A2, ACIN1, MYH10, SIPA1L1, SLITRK5, SIN3A, SPNS2, MED14, CNOT6L, RTL5, PBXIP1,
FZD8, WDR72, MYADM, ARHGAP19, HECW1, TRRAP, FSTL4, IKBIP, B3GALNT2, PHKA2, ITPK1, SAMD11, EPDR1, PLXNA2, PRKAR2A, C12orf75, YARS1, SWAP70, SLC6A6, OXSR1, PARP4, ERBB2, MCM5, AKR1B10, AVEN,
ZFP36L2, ADAMTS9, EEF2, UBL4A, TCF12, MYO15B, HTRA1, AQP11, SNX24, ERICH1, GRB14, GCNT3, CCDC50, ETV6, ATRX, EEF1A1, SRPRA, PDK4, UGDH, BRD7, CALR, RSRC1, IWS1, LMTK2, PDE12,
FARP2, ZNF407, TXNL1, ERICH5, NEIL3, CEMIP2, SUSD2, GDPGP1, EPB41L1, BBX, FAM107A, DALRD3, NIPSNAP2, INA, SAP130, WDSUB1, PDIA3, INSL4, C2CD5, PAQR5, HOXC8, ACO1, DPY19L1, PAFAH1B1, ALDH1L2,
EIF5B, SEC63, PTK2, GRID1, GATAD2B, PPIC, VIL1, EMC1, ANO5, TARS1, CDC42BPB, THSD4, COPA, GTPBP4, RAB11FIP3, GK, ABCB1, RBL1, RAB3GAP1, RBM20, GABRB3, RBMX, B4GALT4, SAFB, PDS5B,
BRD4, RPGR, DHX29, FLVCR2, GRIP2, CARNMT1, PGM3, USP9X, ERAP1, DDX11, MAP1B, MTUS1, PYROXD1, RAD54L2, RRP12, TCERG1, KPNA2, NEUROD2, BIRC6, PDK3, LRRC37A3, CLTC, PCDH17, CARD8, NDUFA10,
GNS, UGGT1, VPS35L, PDIA6, HOXC9, BAZ1B, LUC7L2, VPS41, RRBP1, EVC2, AMFR, SMC4, MLLT11, ERC2, RABGAP1, UBASH3B, TOMM70, KIF23, ITPR2, HNRNPR, NHS, MINPP1, WASHC2C, PDZK1, SLC7A5,
MIB1, RPS6KA6, ARIH1, ZC3H11A, G3BP1, SMARCC2, ZNF609, PDE1C, CDK5RAP2, PCGF5, PALLD, IMMT, TAFA5, MRPL19, PROS1, RIC3, SIRPA, ALDH16A1, ASCC1, ROBO1, UCHL1, SCAPER, CYP4F11, F2R, SULF2,
CREB3L2, WASHC5, IFT81, PIEZO2, CLASP2, CTNNB1, EIF3C, IDH1, SMU1, MTHFD1, ANXA11, GALNT10, IGFBP1, ZPR1, CLUH, SCLY, PFAS, MAP7, FAM120A, NRG2, COBL, OSBPL1A, MIDEAS, CELSR2, ELP3,
ITGA7, GAL3ST1, CORIN, BAMBI, CABLES1, ST6GAL2, NOC3L, MLLT3, PCDHA3, ABLIM1, RHOBTB1, LTBP1, BLVRA, MYC, TUBGCP3, JAG1, CHST11, ANO10, KIF18B, CORO1C, AREG, RNF152, TBL1X, HNF1A, NLN,
HNRNPL, RHPN2, HSP90AA1, EI24, ADD1, SLC4A7, EWSR1, AKR1C2, ALCAM, RRM2, EIF2S3, DDC, CHAF1A, NFE2L1, MKLN1, DAND5, SEC31A, APBA2, FXR1, SMC3, UQCRC2, ADSS2, HAVCR1, CD99L2, IGFBP4,
THAP3, PHRF1, UTP20, MAT2A, ZBED3, ABCC2, PTGR1, KPNA6, LDHB, ANKHD1, CHD1L, RBM14-RBM4, DPAGT1, ARHGAP21, ZSWIM9, KLHL9, DZIP3, MCM10, FAM184B, GNPAT, RPN1, UBE2E2, CDC42BPA, TGM2, HSP90AB1,
IAH1, GCDH, BTRC, SYNM, RSPO3, PECR, SGK3, LHX8

Gene list: GSE119978,GSE180930 3 V 4 CISPLATIN HUMAN
Study: GSE119978, GSE180930
